Gene set: BRD-A17462676_Bambuterol hydrochloride_MCF7_24.0_h_10.0_um
Species: Homo sapiens
Database: Harmonizome dataset LINCS L1000 CMAP Signatures of Differentially Expressed Genes for Small Molecules
Set type: small molecule perturbation
Association: gene-small molecule associations by differential expression of gene following small molecule perturbation
Measurement: gene expression by L1000 assay

Increased expression (32):
HOMER3, IGFBP5, RBP1, NRGN, RAB2A, TTN, PRSS3, S100A8, TXNIP, TRIB2, DLK1, ZBTB18, STAR, SPON2, GATM, IL1R2, MEG3, 1060P11.3, RAMP1, SOX9, MMP11, VEGFA, F13A1, HMGB3, EDEM1,
SPRR3, PLAU, DEPP1, IRF6, ST7, SRSF5, TNFSF10

Decreased expression (103):
- ADI1 (acireductone dioxygenase 1)
- AGO3 (argonaute RISC catalytic component 3)
- ALDH7A1 (aldehyde dehydrogenase 7 family member A1)
- APPBP2 (amyloid beta precursor protein binding protein 2)
- AQP3 (aquaporin 3 (Gill blood group))
- ARMCX2 (armadillo repeat containing X-linked 2)
- ARMCX3 (armadillo repeat containing X-linked 3)
- ARPP19 (cAMP regulated phosphoprotein 19)
- ATP2A3 (ATPase sarcoplasmic/endoplasmic reticulum Ca2+ transporting 3)
- ATP6V0E1 (ATPase H+ transporting V0 subunit e1)
- BTG3 (BTG anti-proliferation factor 3)
- CA12 (carbonic anhydrase 12)
- CAP1 (cyclase associated actin cytoskeleton regulatory protein 1)
- CBX1 (chromobox 1)
- CCND3 (cyclin D3)
- CD24 (CD24 molecule)
- CDKN1B (cyclin dependent kinase inhibitor 1B)
- CEP15 (centrosomal protein 15)
- CLIC5 (CLIC family member 5)
- CP (ceruloplasmin)
- CRK (CRK proto-oncogene, adaptor protein)
- CRYAB (crystallin alpha B)
- CXCL2 (C-X-C motif chemokine ligand 2)
- DLD (dihydrolipoamide dehydrogenase)
- DNAJB1 (DnaJ heat shock protein family (Hsp40) member B1)
- DUSP2 (dual specificity phosphatase 2)
- EBNA1BP2 (EBNA1 binding protein 2)
- EED (embryonic ectoderm development)
- EMP2 (epithelial membrane protein 2)
- EPB41L2 (erythrocyte membrane protein band 4.1 like 2)
- ERBB3 (erb-b2 receptor tyrosine kinase 3)
- FAM13B (family with sequence similarity 13 member B)
- FERMT2 (FERM domain containing kindlin 2)
- FOLR1 (folate receptor alpha)
- G0S2 (G0/G1 switch 2)
- G3BP2 (G3BP stress granule assembly factor 2)
- GGH (gamma-glutamyl hydrolase)
- GLS (glutaminase)
- GNAS (GNAS complex locus)
- GOLT1B (golgi transport 1B)
- GPM6A (glycoprotein M6A)
- GPX3 (glutathione peroxidase 3)
- HOXD1 (homeobox D1)
- IFIT1 (interferon induced protein with tetratricopeptide repeats 1)
- IGF1R (insulin like growth factor 1 receptor)
- IRS1 (insulin receptor substrate 1)
- ISG15 (ISG15 ubiquitin like modifier)
- ITGAV (integrin subunit alpha V)
- ITIH5 (inter-alpha-trypsin inhibitor heavy chain 5)
- IVNS1ABP (influenza virus NS1A binding protein)
- KLF5 (KLF transcription factor 5)
- KPNB1 (karyopherin subunit beta 1)
- KYNU (kynureninase)
- LGALS3BP (galectin 3 binding protein)
- MAPK1IP1L (mitogen-activated protein kinase 1 interacting protein 1 like)
- MARCKS (myristoylated alanine rich protein kinase C substrate)
- MET (MET proto-oncogene, receptor tyrosine kinase)
- MGLL (monoglyceride lipase)
- MOAP1 (modulator of apoptosis 1)
- MT1F (metallothionein 1F)
- MTHFD2 (methylenetetrahydrofolate dehydrogenase (NADP+ dependent) 2, methenyltetrahydrofolate cyclohydrolase)
- NEBL (nebulette)
- NEDD9 (neural precursor cell expressed, developmentally down-regulated 9)
- NFIB (nuclear factor I B)
- NKTR (natural killer cell triggering receptor)
- NQO1 (NAD(P)H quinone dehydrogenase 1)
- NR4A2 (nuclear receptor subfamily 4 group A member 2)
- NUP62 (nucleoporin 62)
- OSBPL10 (oxysterol binding protein like 10)
- PAPSS2 (3'-phosphoadenosine 5'-phosphosulfate synthase 2)
- PCK2 (phosphoenolpyruvate carboxykinase 2, mitochondrial)
- PEG10 (paternally expressed 10)
- PHF20 (PHD finger protein 20)
- PNMA8A (PNMA family member 8A)
- PRKCI (protein kinase C iota)
- PRPF4 (pre-mRNA splicing tri-snRNP complex factor PRPF4)
- PTGDS (prostaglandin D2 synthase)
- PTP4A1 (protein tyrosine phosphatase 4A1)
- PTP4A2 (protein tyrosine phosphatase 4A2)
- RALA (RAS like proto-oncogene A)
- RPS27L (ribosomal protein S27 like)
- RRP1B (ribosomal RNA processing 1B)
- SAMD4A (sterile alpha motif domain containing 4A)
- SAR1A (secretion associated Ras related GTPase 1A)
- SEL1L3 (SEL1L family member 3)
- SEMA3C (semaphorin 3C)
- SFN (stratifin)
- SGCE (sarcoglycan epsilon)
- SGK1 (serum/glucocorticoid regulated kinase 1)
- SLC38A1 (solute carrier family 38 member 1)
- SLC7A1 (solute carrier family 7 member 1)
- TBC1D9 (TBC1 domain family member 9)
- TCIM (transcriptional and immune response regulator)
- TENT5A (terminal nucleotidyltransferase 5A)
- TFPI2 (tissue factor pathway inhibitor 2)
- TGFBR2 (transforming growth factor beta receptor 2)
- TM4SF1 (transmembrane 4 L six family member 1)
- TOP2A (DNA topoisomerase II alpha)
- TOX3 (TOX high mobility group box family member 3)
- UBE2G2 (ubiquitin conjugating enzyme E2 G2)
- UCP2 (uncoupling protein 2)
- ZBTB35 (zinc finger and BTB domain containing 35)
- ZMYM2 (zinc finger MYM-type containing 2)
